Organism: Homo sapiens
Source: Enrichr library Sciplex Drug Perturbation Signatures 2025
Set type: genes differentially expressed after treatment with a drug or compound
Resource: https://jaspar.elixir.no/

Up-regulated or higher (498):
ATRAID, VPS72, NFE2L2, INSR, DLG1, CARNMT1, COG4, TBC1D16, FNDC3A, MB21D2, TMTC2, DOCK1, SBF2, ABL1, NDUFB7, SNX1, TRAK1, ZNF2, SMIM14, ELAPOR1, TUFM, BCR, MAP3K1, FERMT2, OIP5,
SIDT1, FXYD3, MRPL13, NPLOC4, VMP1, RPLP2, PRKCSH, R3HDM2, RMND1, ASF1B, STK39, PGRMC2, WDR73, MGP, YTHDF2, ZNRF1, TTC39A, SCAP, OS9, GNA13, IQGAP1, CLIC1, PKIB, COXFA4, TEX2,
FGD4, TFAP2C, TMEM150C, SLTM, RBM3, TNPO2, RPL36, SIPA1L3, PARD6B, NINL, CIP2A, SDC1, SEMA3C, KRT19, BORCS5, NOCT, PIEZO1, PBX1, MMAB, RYK, CALR, PBX3, KAZN, TUT7, RDX,
CALCR, CLIC4, LARP1, TFF1, OAS1, DDX56, TUBB, GALNT6, DAB2IP, SEZ6L2, AFF1, MAST4, YLPM1, GPS2, CBL, SEM1, PRKAG2, ANTKMT, SFTPA2, RB1, RPS7, SMG5, AP2M1, RRN3, USP9X,
MAPK9, PREX1, CATSPER2, MICAL3, CD164, KRT18, SSBP2, TNFRSF11B, RERE, MANBA, CMIP, ADAM15, TTF1, EVI5, GSTCD, UBAC2, CCNK, PGAP2, LOC112694756, AIFM1, KLHL36, NQO2, ASTN2, CDC25C, METTL16,
MRTFB, CSRP1, DYNLT1, HSH2D, DIAPH2, SPTBN1, TIAM1, CCDC47, GTF2IRD1, ARFGEF1, TPM4, HEXB, MARK3, ENPP1, BRD3, MYCBP2, YIPF4, PPM1E, ARF1, DHCR7, PBX4, ANXA7, ST8SIA6, MYO1E, ROBO1,
VPS53, PRDX4, CALU, ENO1, STRN, GPRC5A, DPY19L4, IP6K1, AREG, SHROOM3, TEAD1, YWHAE, NAV1, AMOTL1, SPTAN1, PHACTR2, NTN1, DCAF10, NBPF15, RNGTT, COX7A2, ZDHHC7, PPP1CB, KLHL22, CLEC16A,
SULF2, ULK4, PRKCE, DDX24, RANBP9, PICALM, NUDCD3, CSNK1A1, NSUN7, CDK11B, ZDHHC24, GTF3C4, SLC6A14, FUT8, MARK2, PUM1, PPIL2, RBFOX2, SORT1, SREBF2, DLGAP3, RHOA, FLNB, UVRAG, TPD52L2,
GGH, NCEH1, RAI1, ZFR, TMEM132A, TTF2, ANKRD52, SIAH2, RETREG3, SELENOI, RALGPS2, SQSTM1, AP2B1, DOCK5, RBM5, RPS3, LARP4B, SNF8, TUBA1A, RPL32, KHDC4, TBC1D9B, CBR4, AIMP2, MRPS27,
MAP2K1, CTSD, ZSWIM6, EPS15, MYO9B, TIMP3, TAMM41, XYLT2, ATXN1, GNAQ, PERP, SERBP1, CTNND2, SREBF1, FOXN3, GNB2, ZFC3H1, PPIB, PSMD4, TSC22D2, ABCB8, TRIM37, KIAA1328, LGALS3, VAV3,
RPLP0, SH3D19, SCD, ABHD2, GPBP1, USP42, KRT80, SSR2, TJP2, RPS19, ANO6, GSE1, CCNL1, SQLE, JUP, ABTB2, ERP29, MGAT4A, HID1, BCL2L11, FZR1, TTC1, POFUT1, PLCB4, ITGB4,
RABGAP1, STRADA, SLC35D1, RTN3, ACBD6, NUCB2, RECQL5, ATP8B1, DPM1, ADAM9, FAU, PLIN4, SLC25A29, CKAP5, MBOAT7, PAWR, PLEC, ABHD3, EDF1, DCP1A, ITPKC, ZMYND8, ZBTB25, DLG5, NEMF,
WASL, MYOF, MFGE8, USP12, GRPEL1, MBNL1, HIBADH, ETF1, MPP2, TBL1XR1, NLN, PPP2R5E, PPP6R2, SFXN2, PFDN5, NT5C2, CDC27, CHD4, B2M, TAF1, ADIPOR1, CACNG4, RHOD, UBE4A, BCAS3,
EIF3I, OCLN, LIMS1, CLU, RABGAP1L, HIPK3, ZHX3, LIMD1, BTBD1, ANLN, BDP1, ESR1, SERINC5, KIDINS220, CYTH1, KLHL20, PRPF8, SMARCC2, RAD51B, DOCK6, NADK, ZCCHC7, DNAJC2, HPS5, CCT5,
ADCY8, LYPD6B, ATP2B4, PRMT9, LCORL, CTDSPL2, PPP1R12B, SYTL2, SUPT5H, FBXO42, CLDN4, INPP4B, CNNM2, SLC38A2, CA12, CDK17, RPLP1, SH3PXD2B, NCOA3, DSTN, BRAF, SYAP1, KIF18B, ARMC8, KPNA4,
SUMF2, HERC4, RPS28, RPL23, P4HB, LDLR, CTBP2, COPS3, AK1, ATF7IP2, XPO4, PUM3, PLOD2, CCP110, SAMD1, POLA2, ARFGAP2, CTSB, PLIN3, PIP5K1A, RPS17, CHST12, TGFB2, CAMK2D, ERRFI1,
GATA3, UBE2K, GPC1, ACBD3, DLGAP5, DAPK3, LRCH3, XRN1, CCM2, TUBD1, LAMP2, ST7L, PKP4, NSD1, FAM76A, TMBIM6, BMPR1B, G3BP1, THBS1, RAB2A, ARRDC3, MRNIP, SLC38A1, CMTM4, H3-3B,
ANXA2, OPHN1, MSRA, LSM14A, LPCAT1, INVS, LMNA, ATP5MC3, IFFO2, MBOAT1, DSCAM, PRDX2, ABCA5, TTC19, CADM1, S100A10, HM13, GFM1, ATXN2, TMC6, HROB, SKA2, RTF2, UBE2H, POTEF,
WRN, RAB11FIP1, FAR1, DTNA, JPT1, BCAS4, RAB35, KRT8, VCP, GPAA1, UEVLD, ST6GALNAC2, SAP130, AGR2, MACROH2A1, CC2D1A, CSAD, BSG, ADI1, CLOCK, CYRIB, RRAS2, GPC6, ABI1, PIGU,
RPS14, GALNS, PPP1CA, NFATC2, MAP4K3, ITPR2, CAPN1, FUCA2, PARD3, PLEKHB2, RPSA, MFSD8, GSK3B, PACS1, SURF4, UCHL5, SPRED2, TCF7L2, SEC24B, PSMD2, TPM1, RALGAPA2, TMSB10

Down-regulated or lower (497):
SLMAP, EMSY, ANAPC5, ARID2, CAB39, WDR33, RABIF, H1-10, FAM177A1, MED13, SLF2, TRRAP, RANBP17, VAPB, UBA2, XIAP, THOC2, AMBRA1, TOMM20, PTPN18, ZFP64, RBM39, HELZ, NUP153, RAPGEF2,
XPR1, SHTN1, ARB2A, WDPCP, FGF13, QRICH1, VWA8, PPM1D, EIF5, NBEAL1, CDC42BPB, HECTD1, DCDC2, DSPP, CSDE1, PTPRS, IBTK, PALS1, MIA3, DENR, TMEM87A, GRHL2, DICER1, HIBCH, RRP1B,
RPL34, TRIM56, DSTYK, CLTC, EVL, EIF4B, NEK7, BRD4, KIAA1958, WWOX, ZNF516, PEX14, TRA2A, AKAP9, ZMIZ1, MED13L, TRIM25, GOLGB1, CCDC170, WWP1, ARPC2, FRK, ATXN7, CD2AP, USP15,
ELP2, HDGFL3, OGA, RPS6KB1, LRMDA, ZFP36L2, IGF1R, UBTF, SOX4, UBR2, RCOR1, ENSA, FMN1, BUB3, EXOC4, TJP1, HERPUD2, ARSG, TPX2, MSH2, MACF1, PMEPA1, PCMTD2, XPO1, PSMA7,
SASH1, RBBP4, IFI6, ANKRD11, DIP2B, YWHAZ, COG8, ARID4A, SETD5, ACTR3, UBE2E2, FBXL17, CARMIL1, LRIF1, GINS1, KMT2C, SLC25A2, KYNU, STK4, MIPOL1, VAV2, DST, DDX6, RNF149, MAP4K5,
LRRFIP1, PSEN1, DNAJC1, KMT5B, ETNK1, FAF1, EMCN, NF1, SETX, NDUFS4, PRKD2, GLG1, MGRN1, CAND1, MAML3, FAM217B, NIN, ZNF148, ENTREP1, AFDN, HEATR6, MBTD1, USP6NL, GRINA, AFAP1,
EIF3H, MZT2B, ZNF260, MKI67, RPAP2, ASH1L, CSNK2A2, ASCC3, ADAR, EIF3A, IVD, ZKSCAN1, MDM2, HNRNPA2B1, ANK3, INTS2, RACK1, BBX, PDS5A, EPHA7, KIAA0319L, RNPS1, CDC42SE2, MEGF9, SYT1,
GOLGA4, SETBP1, BRIP1, BOD1L1, PRRC2C, CARM1, FLNA, RPS15, GLB1, HSPB1, CLDN3, ENOSF1, GSPT1, ZNF609, TTC27, AGAP1, TBC1D5, CAPRIN1, MARCHF6, IFNAR1, MPHOSPH10, DENND4C, SMC5, MGMT, NRCAM,
STAU2, CDC42SE1, TMOD3, KRCC1, SPIRE1, RYBP, TAF3, LARGE1, TRPS1, NRIP1, CBFA2T3, ROCK2, RAB22A, MBD5, HIVEP1, MTDH, PUS7, VSIG10, PTPRJ, THSD4, UPF1, PABPC1, STAT1, TPR, REEP3,
SLC39A6, HDGF, FOXP1, USP8, ERICH1, UBE3C, BRWD1, PRKAR2A, SRRM2, AUTS2, CAMTA1, SAPCD2, SGCG, CAPN7, TRUB2, MRPL19, ADAM10, REV3L, AKAP13, MTHFD1L, IQANK1, TNPO1, GRB2, ATP6V1G1, IGFBP5,
TUG1, ANKIB1, PTK2, BCAS1, ZMYM2, MAPT, FNBP4, MOB1A, RAPGEF1, DHFR, DHX9, SRGAP1, RFX7, STRBP, VIRMA, FUBP3, ATP2B1, NCAM2, ZNF512B, MAGI3, CCSER1, CPA6, TRIO, MALRD1, NAP1L4,
MAN2A1, SYCP2, PRLR, KIF13A, RBM25, NHSL1, KAT6B, VOPP1, PTPN14, XRCC5, ATP13A3, SLC52A2, RBL1, GNA14, CCND1, LRP1B, ATRX, CHD6, ZNF407, SDK1, RPS2, RPS8, CHCHD3, STAG2, RBBP6,
MTPN, RPL4, GPATCH8, SPIDR, STK24, RTN4, RAB11FIP3, RSBN1L, ST3GAL3, MLPH, DROSHA, H2AC6, ADNP, USF3, VKORC1L1, ATAD2B, AHNAK, PARD3B, PHF3, AP1M2, RPL37, WDFY3, ARL15, BAZ1B, CALM1,
CYP20A1, ARHGEF12, SMG6, TMEM64, PKN2, SMARCD2, ZC3H14, SET, ADIPOR2, HSP90AB1, RPL12, CUL3, ZFAND6, SLC6A4, KMT2A, FOXK1, MTMR3, POU2F1, CENPP, PRRC2B, NAA15, TMEM164, SCUBE2, LAPTM4A, SHISA9,
RBM15, FBP1, UBN1, DEK, SERINC3, BRCA2, HSP90AA1, OSBPL2, CXXC5, ACTG1, LRP10, PUM2, NECAB1, BAZ2B, PLXNA4, SRPK2, CSPP1, RSF1, SF3B2, DIPK2A, CDK19, IRS1, GNGT1, FOXA1, EHMT1,
YWHAB, GATAD2A, MCCC2, BAZ1A, SLC25A24, GPHRA, NCOA1, YY1, SERINC1, SACK1B, PPIP5K2, FRMD5, PITPNC1, PLXDC2, TRPM7, AFF4, SSB, PPP1R13B, CHD9, PRKDC, SENP6, ITPRID2, NUCKS1, NSMCE2, TASOR2,
ACTN1, BPTF, NAP1L1, MSI2, PEBP1, TTLL10, GRN, RNF216, LRBA, TPD52, SBNO1, AUH, CAMSAP2, KIF5B, SNX6, OAZ1, COX6C, ATRNL1, ZNF638, RPN1, JARID2, CDK6, CBX3, ZNF91, TET2,
APPBP2, IRF2BPL, ECPAS, SNX13, ABHD18, RASAL2, GREB1, GRID1, NAALADL2, PPDPF, MCU, ZHX2, RGS6, MAVS, STRN3, RPS11, EPCAM, GAN, TAPBP, CSTPP1, CEP95, SIPA1L1, HMGB1, TLK2, TPD52L1,
AMZ1, IFI27, SLC24A3, CNKSR3, TLK1, PPP3CA, COX7C, GFRA1, ZNF292, PCNX1, NBAS, PSPC1, GTF2I, MKLN1, STK10, MAP4, LDLRAD4, ERH, TCTN3, MXD4, NEO1, ARIH1, TPST1, BTBD7, SLC7A2,
U2SURP, ITGA2, SDCCAG8, MACROD2, SEC63, HNRNPAB, JAK2, NUDT5, SMC6, ATM, CCNI, PCNX4, NRG3, SSH3, PSMD12, SSR3, DIP2C, MED12L, BLTP2, TMSB4X, PHF14, SSR1

Gene list: MCF7 ROXADUSTAT 10NM 24H
